BRD-K04887706_AKT-inhibitor-1-2_MCF10A_3_h_10_um
Homo sapiens, Harmonizome dataset LINCS L1000 CMAP Signatures of Differentially Expressed Genes for Small Molecules

Set type: small molecule perturbation
Association: gene-small molecule associations by differential expression of gene following small molecule perturbation
Measurement: gene expression by L1000 assay

Increased expression (76):
1060P11.3, ACACB, ADD3, ALOX5, BTG1, C5, CBLB, CCNG2, CD55, CEP15, CETN2, CFD, CHIC2, CLEC2B, CYP51A1, DHCR24, DSP, EFNA1, ENPP1, ERLIN2, ETV1, FABP4, FDFT1, FGG, FN1,
FOLR1, FST, FZD7, GJA1, GLUL, GPX3, GSDMB, H1-10, HBP1, HERPUD1, HMGCS1, HMOX1, IGF1R, IL1R2, INSIG1, KLF4, LGR4, LIMCH1, LXN, LYZ, ME1, MECOM, MSMO1, MYO6, OSBPL1A,
P4HTM, PAN2, PAPSS2, PCOLCE2, PDCD4, PER1, PHACTR2, PLA2G2A, PLPP3, PLS3, PTK2, PTPN13, RAMP1, RBP4, S100P, SCD, SYNE2, TBX2, TCTN1, TFAP2B, TFPI, TMT1A, TSC22D3, TUBA1A, WDR19,
WNT5A

Decreased expression (45):
- MEIS2 (Meis homeobox 2)
- MAMLD1 (mastermind like domain containing 1)
- PARP2 (poly(ADP-ribose) polymerase 2)
- RAD51C (RAD51 paralog C)
- FTO (FTO alpha-ketoglutarate dependent dioxygenase)
- ALDH1A3 (aldehyde dehydrogenase 1 family member A3)
- DUSP7 (dual specificity phosphatase 7)
- MYRF (myelin regulatory factor)
- RCBTB2 (RCC1 and BTB domain containing protein 2)
- RBKS (ribokinase)
- CDC25A (cell division cycle 25A)
- ALDH1A2 (aldehyde dehydrogenase 1 family member A2)
- MAGEB2 (MAGE family member B2)
- EMX2 (empty spiracles homeobox 2)
- ESR1 (estrogen receptor 1)
- ASRGL1 (asparaginase and isoaspartyl peptidase 1)
- JUN (Jun proto-oncogene, AP-1 transcription factor subunit)
- RBP1 (retinol binding protein 1)
- CDC20 (cell division cycle 20)
- GRIA2 (glutamate ionotropic receptor AMPA type subunit 2)
- MAP7 (microtubule associated protein 7)
- PPME1 (protein phosphatase methylesterase 1)
- CHORDC1 (cysteine and histidine rich domain containing 1)
- LAPTM4B (lysosomal protein transmembrane 4 beta)
- CCN3 (cellular communication network factor 3)
- CHERP (calcium homeostasis endoplasmic reticulum protein)
- SCGB1D2 (secretoglobin family 1D member 2)
- SATB1 (SATB homeobox 1)
- RRS1 (regulator of ribosome synthesis 1)
- HES1 (hes family bHLH transcription factor 1)
- WT1 (WT1 transcription factor)
- IL1B (interleukin 1 beta)
- TPD52 (tumor protein D52)
- FOSL1 (FOS like 1, AP-1 transcription factor subunit)
- EREG (epiregulin)
- F3 (coagulation factor III, tissue factor)
- CPM (carboxypeptidase M)
- ACTN1 (actinin alpha 1)
- FSCN1 (fascin actin-bundling protein 1)
- SLC39A8 (solute carrier family 39 member 8)
- LPXN (leupaxin)
- RRP1B (ribosomal RNA processing 1B)
- PRPF4 (pre-mRNA splicing tri-snRNP complex factor PRPF4)
- SCGB2A1 (secretoglobin family 2A member 1)
- GLIPR1 (GLI pathogenesis related 1)
